Gene set: LJP005 A549 24H-XMD16-144-10
Species: Homo sapiens
Database: Enrichr library LINCS L1000 Chem Pert
Set type: genes differentially expressed after treatment with a drug or compound
Resource: https://clue.io/

Up-regulated or higher (133):
ACACB, ADIPOQ, AKAP8L, AKR7A2, AKR7A3, AOC3, ARF4, ARG2, ASS1, ATF3, ATP6V1G1, BBLN, BCL2A1, BLNK, BRD2, CALM1, CCDC69, CCDC85B, CCDC92, CCL5, CCND2, CCNG2, CD36, CDC50B, CDH1,
CEBPA, CHRDL1, CIDEC, CITED2, CKB, CLGN, CPVL, CTSK, DDIT3, DMTF1, DUSP14, EFNB2, EPPK1, FABP4, FAM117A, FDFT1, FOXN3, FXYD3, FZD7, GAGE3, GAS1, GM2A, GSDMB, GSE1, GSTM3,
GUK1, H1-2, H2AC14, H2AC25, H2AC6, H2AC8, H2BC10, H2BC12, H2BC12L, H2BC21, H2BC4, H2BC5, H2BC6, H2BC7, H2BC8, H2BC9, H3C10, H4C8, HCAR3, HEXIM1, HK2, HLA-DQA1, HLA-DQB1, IL13RA2, ITGA6,
ITM2C, ITPK1, KDM4B, LAMP1, LGMN, LPL, MAF, MAP1LC3B, MFAP5, MSMB, NADK, NEU1, NPL, NXN, ODC1, OGA, PCK1, PEG3, PI3, PIK3R3, PLCG2, PRAF2, PRKAR2B, PTCH1, RAB11FIP1,
RALA, RAMP1, REG1A, RRAGD, RUNX3, RYBP, SAT1, SC5D, SCAND1, SCGB2A2, SCPEP1, SESN1, SIDT2, SLC1A1, SLC25A4, SLC6A8, SNN, SORT1, SPINK2, SPTLC2, STXBP1, TIPARP, TKTL1, TM7SF2, TMEM158,
TOB1, TPD52, TPP1, TSPAN13, UGCG, VNN1, WDR26, ZNF292

Down-regulated or lower (143):
- ADGRG1 (adhesion G protein-coupled receptor G1)
- ADGRL2 (adhesion G protein-coupled receptor L2)
- ADRB2 (adrenoceptor beta 2)
- AHNAK2 (AHNAK nucleoprotein 2)
- AKT3 (AKT serine/threonine kinase 3)
- ALDH1A1 (aldehyde dehydrogenase 1 family member A1)
- ALDH1A2 (aldehyde dehydrogenase 1 family member A2)
- AMACR (alpha-methylacyl-CoA racemase)
- ANP32E (acidic nuclear phosphoprotein 32 family member E)
- ANXA1 (annexin A1)
- ANXA2 (annexin A2)
- AQP3 (aquaporin 3 (Gill blood group))
- ARHGDIB (Rho GDP dissociation inhibitor beta)
- ATP5MC2 (ATP synthase membrane subunit c locus 2)
- AXL (AXL receptor tyrosine kinase)
- BHLHE40 (basic helix-loop-helix family member e40)
- BICC1 (BicC family RNA binding protein 1)
- C1S (complement C1s)
- C4BPA (complement component 4 binding protein alpha)
- CAPN2 (calpain 2)
- CAST (calpastatin)
- CCL2 (C-C motif chemokine ligand 2)
- CCN2 (cellular communication network factor 2)
- CCNE2 (cyclin E2)
- CDH2 (cadherin 2)
- CEACAM5 (CEA cell adhesion molecule 5)
- CEACAM6 (CEA cell adhesion molecule 6)
- CFH (complement factor H)
- CFLAR (CASP8 and FADD like apoptosis regulator)
- COL1A1 (collagen type I alpha 1 chain)
- COL1A2 (collagen type I alpha 2 chain)
- COL3A1 (collagen type III alpha 1 chain)
- COL4A2 (collagen type IV alpha 2 chain)
- COL5A1 (collagen type V alpha 1 chain)
- COL5A2 (collagen type V alpha 2 chain)
- CP (ceruloplasmin)
- CRIM1 (cysteine rich transmembrane BMP regulator 1)
- CRYZ (crystallin zeta)
- CXCL8 (C-X-C motif chemokine ligand 8)
- DDIT4 (DNA damage inducible transcript 4)
- DEFB1 (defensin beta 1)
- DKK1 (dickkopf Wnt signaling pathway inhibitor 1)
- DPYD (dihydropyrimidine dehydrogenase)
- DUT (deoxyuridine triphosphatase)
- EDN1 (endothelin 1)
- EFEMP1 (EGF-like fibulin extracellular matrix protein 1)
- EIF5A (eukaryotic translation initiation factor 5A)
- ELANE (elastase, neutrophil expressed)
- EMP1 (epithelial membrane protein 1)
- EMP3 (epithelial membrane protein 3 (MAM blood group))
- ENC1 (ectodermal-neural cortex 1)
- ETS2 (ETS proto-oncogene 2, transcription factor)
- FEZ2 (fasciculation and elongation protein zeta 2)
- FGB (fibrinogen beta chain)
- GLRX (glutaredoxin)
- GRB14 (growth factor receptor bound protein 14)
- GUSBP3 (GUSB pseudogene 3)
- HBB (hemoglobin subunit beta)
- HBD (hemoglobin subunit delta)
- HOXB2 (homeobox B2)
- HOXB7 (homeobox B7)
- IGFBP1 (insulin like growth factor binding protein 1)
- IGFBP3 (insulin like growth factor binding protein 3)
- IGFBP4 (insulin like growth factor binding protein 4)
- IGFBP7 (insulin like growth factor binding protein 7)
- IL1R1 (interleukin 1 receptor type 1)
- JADE2 (jade family PHD finger 2)
- KRT7 (keratin 7)
- LPAR1 (lysophosphatidic acid receptor 1)
- LPGAT1 (lysophosphatidylglycerol acyltransferase 1)
- LXN (latexin)
- MCM5 (minichromosome maintenance complex component 5)
- MCM6 (minichromosome maintenance complex component 6)
- ME3 (malic enzyme 3)
- MET (MET proto-oncogene, receptor tyrosine kinase)
- MLLT11 (MLLT11 transcription factor 7 cofactor)
- MMP7 (matrix metallopeptidase 7)
- MTHFD1 (methylenetetrahydrofolate dehydrogenase, cyclohydrolase and formyltetrahydrofolate synthetase 1)
- MUC16 (mucin 16, cell surface associated)
- NEDD4 (NEDD4 E3 ubiquitin protein ligase)
- NEFL (neurofilament light chain)
- NETO2 (neuropilin and tolloid like 2)
- NIBAN1 (niban apoptosis regulator 1)
- NMI (N-myc and STAT interactor)
- NNMT (nicotinamide N-methyltransferase)
- NPTX1 (neuronal pentraxin 1)
- NPY (neuropeptide Y)
- NRG1 (neuregulin 1)
- NRP1 (neuropilin 1)
- NT5DC2 (5'-nucleotidase domain containing 2)
- PAFAH1B1 (platelet activating factor acetylhydrolase 1b regulatory subunit 1)
- PAIP1 (poly(A) binding protein interacting protein 1)
- PARP2 (poly(ADP-ribose) polymerase 2)
- PCLAF (PCNA clamp associated factor)
- PDE4B (phosphodiesterase 4B)
- PDLIM5 (PDZ and LIM domain 5)
- PFAS (phosphoribosylformylglycinamidine synthase)
- PLOD2 (procollagen-lysine,2-oxoglutarate 5-dioxygenase 2)
- PLSCR4 (phospholipid scramblase 4)
- POLE2 (DNA polymerase epsilon 2, accessory subunit)
- PON3 (paraoxonase 3)
- PRSS23 (serine protease 23)
- PSD3 (pleckstrin and Sec7 domain containing 3)
- PTGS2 (prostaglandin-endoperoxide synthase 2)
- PTN (pleiotrophin)
- RBMS1 (RNA binding motif single stranded interacting protein 1)
- RDX (radixin)
- RGCC (regulator of cell cycle)
- RHOBTB3 (Rho related BTB domain containing 3)
- RNASE4 (ribonuclease A family member 4)
- RUNX1 (RUNX family transcription factor 1)
- S100A11 (S100 calcium binding protein A11)
- S100A6 (S100 calcium binding protein A6)
- SERPINE1 (serpin family E member 1)
- SERPING1 (serpin family G member 1)
- SFTPB (surfactant protein B)
- SLC16A4 (solute carrier family 16 member 4)
- SLC4A4 (solute carrier family 4 member 4)
- SLC7A11 (solute carrier family 7 member 11)
- SLCO1B3 (solute carrier organic anion transporter family member 1B3)
- SNAP25 (synaptosome associated protein 25)
- SORBS2 (sorbin and SH3 domain containing 2)
- SORBS3 (sorbin and SH3 domain containing 3)
- SPOCK1 (SPARC (osteonectin), cwcv and kazal like domains proteoglycan 1)
- SPRY2 (sprouty RTK signaling antagonist 2)
- SPTBN1 (spectrin beta, non-erythrocytic 1)
- SRGN (serglycin)
- STMN2 (stathmin 2)
- SYT1 (synaptotagmin 1)
- TAGLN2 (transgelin 2)
- TCERG1 (transcription elongation regulator 1)
- TFPI (tissue factor pathway inhibitor)
- TFPI2 (tissue factor pathway inhibitor 2)
- TGFBI (transforming growth factor beta induced)
- TGFBR2 (transforming growth factor beta receptor 2)
- TGM2 (transglutaminase 2)
- TM4SF1 (transmembrane 4 L six family member 1)
- TNS3 (tensin 3)
- TPM1 (tropomyosin 1)
- TPM4 (tropomyosin 4)
- TUBB (tubulin beta class I)
- TYMS (thymidylate synthetase)
- VCAN (versican)
